Organism: Homo sapiens
Source: Harmonizome dataset LINCS L1000 CMAP Signatures of Differentially Expressed Genes for Small Molecules
Set type: small molecule perturbation
Association: gene-small molecule associations by differential expression of gene following small molecule perturbation
Measurement: gene expression by L1000 assay

Increased expression (156):
1060P11.3, ABHD3, ABHD4, ACSL3, ADM, AKR1C1, AKR1C2, ANKRD10, APOBEC3A, APOBEC3B, ARPP19, ASNS, ATF3, ATP2B1, ATP6V1G1, BAG3, BCAT1, BTG3, CBR3, CD55, CDKN1A, CHMP1B, CTH, CTSL, CXCL8,
DDIT3, DDIT4, DNAJB2, DNAJB9, DSP, DUSP1, DUSP5, EGFR, EIF2AK3, EIF5A, FOS, FOSL1, FOSL2, FOXO3, G0S2, GABARAPL1, GABPB1, GADD45A, GARS1, GCLM, HBEGF, HERPUD1, HMOX1, HSPA13, HSPA1A,
HSPA5, HSPA6, HSPA8, HSPH1, IER5, IFRD1, IGF1R, INSIG1, IRS2, ISG20, JAG1, JMJD6, JUN, KCNK1, KDM3A, KLF4, KLF6, KLF9, KLHL21, KLHL24, KRT13, KRT14, KRT16, KRT17, KRT5,
KRT6A, KRT6B, LAMA3, LAMB3, LAMC2, LDLR, LTB, MAFB, MAFF, MAP1LC3B, MAPK6, MBNL2, MCL1, ME1, MIR22HG, MT1F, MT1X, MTHFD2, MYBPC1, NAMPT, NFKBIA, NOVA1, NPC1, NR4A1, NTRK2,
PHLDA1, PI3, PIR, PLAUR, PLPP3, PMAIP1, PPARD, PPIF, PPP1R15A, PRNP, PTP4A1, PTX3, RELB, RIOK3, RIPK2, RNMT, S100A2, SCG5, SELE, SERPINB2, SLC25A36, SLC2A3, SLC3A2, SLC7A11, SLC7A5,
SMAD3, SMOX, SOD2, SPAG9, SPRR1A, SPRR1B, SPRR2B, SPRR3, SPTLC2, SQSTM1, TAF1D, THBD, TMED5, TNFAIP3, TNFAIP6, TNIP1, TNPO1, TP63, TREM1, TUBB2A, TUFT1, TXNRD1, UAP1, UBE2B, UFM1,
UGCG, UPP1, VEGFA, XBP1, ZFP36, ZNF331

Decreased expression (59):
- ITGA4 (integrin subunit alpha 4)
- HPGDS (hematopoietic prostaglandin D synthase)
- TNFSF10 (TNF superfamily member 10)
- AURKA (aurora kinase A)
- HPGD (15-hydroxyprostaglandin dehydrogenase)
- IFITM3 (interferon induced transmembrane protein 3)
- MYC (MYC proto-oncogene, bHLH transcription factor)
- MYB (MYB proto-oncogene, transcription factor)
- CD200 (CD200 molecule)
- ABHD10 (abhydrolase domain containing 10, depalmitoylase)
- BCHE (butyrylcholinesterase)
- BMP4 (bone morphogenetic protein 4)
- GUCY1A1 (guanylate cyclase 1 soluble subunit alpha 1)
- KIF20A (kinesin family member 20A)
- RBPMS (RNA binding protein, mRNA processing factor)
- NOL11 (nucleolar protein 11)
- STMN1 (stathmin 1)
- CITED2 (Cbp/p300 interacting transactivator with ED-rich tail 2)
- RGS2 (regulator of G protein signaling 2)
- TFAP2B (transcription factor AP-2 beta)
- FILIP1L (filamin A interacting protein 1 like)
- TPSAB1 (tryptase alpha/beta 1)
- ENC1 (ectodermal-neural cortex 1)
- SOX4 (SRY-box transcription factor 4)
- CRIP2 (cysteine rich protein 2)
- IFITM1 (interferon induced transmembrane protein 1)
- AP5M1 (adaptor related protein complex 5 subunit mu 1)
- PDLIM3 (PDZ and LIM domain 3)
- CPA3 (carboxypeptidase A3)
- H4C11 (H4 clustered histone 11)
- GUCY1B1 (guanylate cyclase 1 soluble subunit beta 1)
- DUSP6 (dual specificity phosphatase 6)
- GATA2 (GATA binding protein 2)
- ARHGDIB (Rho GDP dissociation inhibitor beta)
- VAMP8 (vesicle associated membrane protein 8)
- ALDH1A1 (aldehyde dehydrogenase 1 family member A1)
- PLN (phospholamban)
- HOXA5 (homeobox A5)
- SORL1 (sortilin related receptor 1)
- TPSB2 (tryptase beta 2)
- REG1A (regenerating family member 1 alpha)
- VSNL1 (visinin like 1)
- GALNT3 (polypeptide N-acetylgalactosaminyltransferase 3)
- PIK3C2B (phosphatidylinositol-4-phosphate 3-kinase catalytic subunit type 2 beta)
- CCNF (cyclin F)
- MYH11 (myosin heavy chain 11)
- SALL2 (spalt like transcription factor 2)
- LGR5 (leucine rich repeat containing G protein-coupled receptor 5)
- CALD1 (caldesmon 1)
- CCNA2 (cyclin A2)
- SLC39A8 (solute carrier family 39 member 8)
- SUV39H1 (SUV39H1 histone lysine methyltransferase)
- COL13A1 (collagen type XIII alpha 1 chain)
- ST6GAL1 (ST6 beta-galactoside alpha-2,6-sialyltransferase 1)
- TLE1 (TLE family member 1, transcriptional corepressor)
- MYRF (myelin regulatory factor)
- SLC3A1 (solute carrier family 3 member 1)
- CNN1 (calponin 1)
- ANOS1 (anosmin 1)

Gene set: BRD-A68065211_2-[(chloroacetyl)(3-chlorophenyl)amino]-N-cyclohexyl-2-pyridin-3-ylacetamide_HT29_6.0_h_10.0_um
